Organism: Homo sapiens
Source: Harmonizome dataset Tahoe Therapeutics Tahoe 100M Perturbation Atlas
Set type: drug perturbation
Association: gene-drug perturbation associations by differential expression of gene following drug perturbation
Measurement: gene expression by RNA-seq

Increased expression (100):
- SOS1 (SOS Ras/Rac guanine nucleotide exchange factor 1)
- GBE1 (1,4-alpha-glucan branching enzyme 1)
- NRG1 (neuregulin 1)
- COL3A1 (collagen type III alpha 1 chain)
- CD36 (CD36 molecule (CD36 blood group))
- TNKS (tankyrase)
- RUNX1 (RUNX family transcription factor 1)
- SPTBN1 (spectrin beta, non-erythrocytic 1)
- PTPRD (protein tyrosine phosphatase receptor type D)
- SMAD3 (SMAD family member 3)
- COL1A1 (collagen type I alpha 1 chain)
- RO60 (Ro60, Y RNA binding protein)
- BIRC2 (baculoviral IAP repeat containing 2)
- AOPEP (aminopeptidase O (putative))
- HNRNPH1 (heterogeneous nuclear ribonucleoprotein H1)
- CADM2 (cell adhesion molecule 2)
- LUC7L3 (LUC7 like 3 pre-mRNA splicing factor)
- SBF2 (SET binding factor 2)
- RPL6 (ribosomal protein L6)
- H1-4 (H1.4 linker histone, cluster member)
- ZFAND3 (zinc finger AN1-type containing 3)
- ADGRG6 (adhesion G protein-coupled receptor G6)
- PRKRIP1 (PRKR interacting protein 1)
- GPC5 (glypican 5)
- AHR (aryl hydrocarbon receptor)
- NAP1L1 (nucleosome assembly protein 1 like 1)
- PCBP3 (poly(rC) binding protein 3)
- HIF1A (hypoxia inducible factor 1 subunit alpha)
- EIF4B (eukaryotic translation initiation factor 4B)
- GPCPD1 (glycerophosphocholine phosphodiesterase 1)
- TENT5A (terminal nucleotidyltransferase 5A)
- STAT1 (signal transducer and activator of transcription 1)
- RPL4 (ribosomal protein L4)
- KCNT2 (potassium sodium-activated channel subfamily T member 2)
- SPAG9 (sperm associated antigen 9)
- TCERG1 (transcription elongation regulator 1)
- DST (dystonin)
- ANKS1B (ankyrin repeat and sterile alpha motif domain containing 1B)
- SEC23A (SEC23 homolog A, COPII component)
- EIF3A (eukaryotic translation initiation factor 3 subunit A)
- AQR (aquarius intron-binding spliceosomal factor)
- NCKAP1 (NCK associated protein 1)
- SLC4A7 (solute carrier family 4 member 7)
- SH3RF1 (SH3 domain containing ring finger 1)
- MBD5 (methyl-CpG binding domain protein 5)
- ITPRID2 (ITPR interacting domain containing 2)
- GULP1 (GULP PTB domain containing engulfment adaptor 1)
- PTPN12 (protein tyrosine phosphatase non-receptor type 12)
- CDK19 (cyclin dependent kinase 19)
- KCNMA1 (potassium calcium-activated channel subfamily M alpha 1)
- SEPTIN9 (septin 9)
- TERF2 (telomeric repeat binding factor 2)
- BABAM2 (BRISC and BRCA1 A complex member 2)
- FUBP3 (far upstream element binding protein 3)
- MTUS1 (microtubule associated scaffold protein 1)
- CDH10 (cadherin 10)
- SRP14 (signal recognition particle 14)
- HNRNPA3 (heterogeneous nuclear ribonucleoprotein A3)
- ELP2 (elongator acetyltransferase complex subunit 2)
- DNAH14 (dynein axonemal heavy chain 14)
- DDX60L (DExD/H-box 60 like)
- CAB39 (calcium binding protein 39)
- SRP9 (signal recognition particle 9)
- NPM1 (nucleophosmin 1)
- WDPCP (WD repeat containing planar cell polarity effector)
- RAD51B (RAD51 paralog B)
- MLLT10 (MLLT10 histone lysine methyltransferase DOT1L cofactor)
- UACA (uveal autoantigen with coiled-coil domains and ankyrin repeats)
- NRIP1 (nuclear receptor interacting protein 1)
- RPTOR (regulatory associated protein of MTOR complex 1)
- SPG11 (SPG11 vesicle trafficking associated, spatacsin)
- FBXO32 (F-box protein 32)
- HERC4 (HECT and RLD domain containing E3 ubiquitin protein ligase 4)
- CAMLG (calcium modulating ligand)
- RIC1 (RIC1 partner of RAB6A GEF complex)
- RBM5 (RNA binding motif protein 5)
- AKT3 (AKT serine/threonine kinase 3)
- RFC3 (replication factor C subunit 3)
- PLAT (plasminogen activator, tissue type)
- SLC5A3 (solute carrier family 5 member 3)
- AP2B1 (adaptor related protein complex 2 subunit beta 1)
- EHMT1 (euchromatic histone lysine methyltransferase 1)
- AFDN (afadin, adherens junction formation factor)
- CDC27 (cell division cycle 27)
- SSH1 (slingshot protein phosphatase 1)
- PPFIBP1 (PPFIB scaffold protein 1)
- DYM (dymeclin)
- ANKRD36 (ankyrin repeat domain 36)
- CEP95 (centrosomal protein 95)
- UBA6 (ubiquitin like modifier activating enzyme 6)
- BCLAF1 (BCL2 associated transcription factor 1)
- FLNB (filamin B)
- SLAIN2 (SLAIN family member 2)
- NUDT3 (nudix hydrolase 3)
- ARHGAP9 (Rho GTPase activating protein 9)
- MATR3 (matrin 3)
- VMP1 (vacuole membrane protein 1)
- KPNA1 (karyopherin subunit alpha 1)
- BRCA1 (BRCA1 DNA repair associated)
- CRCP (CGRP receptor component)

Decreased expression (100):
- DDX1 (DEAD-box helicase 1)
- IGF2 (insulin like growth factor 2)
- GAPDH (glyceraldehyde-3-phosphate dehydrogenase)
- VCL (vinculin)
- PABPC1 (poly(A) binding protein cytoplasmic 1)
- HSP90B1 (heat shock protein 90 beta family member 1)
- RBPJ (recombination signal binding protein for immunoglobulin kappa J region)
- RPL23 (ribosomal protein L23)
- HSP90AB1 (heat shock protein 90 alpha family class B member 1)
- TLE4 (TLE family member 4, transcriptional corepressor)
- NDRG1 (N-myc downstream regulated 1)
- RPL35A (ribosomal protein L35a)
- EGR1 (early growth response 1)
- WDR45B (WD repeat domain 45B)
- HELZ (helicase with zinc finger)
- RAB7A (RAB7A, member RAS oncogene family)
- VIM (vimentin)
- MAP1B (microtubule associated protein 1B)
- TRIB2 (tribbles pseudokinase 2)
- ZSWIM6 (zinc finger SWIM-type containing 6)
- FMN1 (formin 1)
- LOC112694756 (uncharaterized LOC112694756)
- KDM3A (lysine demethylase 3A)
- EEF2 (eukaryotic translation elongation factor 2)
- HILPDA (hypoxia inducible lipid droplet associated)
- ASH1L (ASH1 like histone lysine methyltransferase)
- AKAP12 (A-kinase anchoring protein 12)
- RPLP1 (ribosomal protein lateral stalk subunit P1)
- ACTG1 (actin gamma 1)
- PDE3A (phosphodiesterase 3A)
- MED13 (mediator complex subunit 13)
- NALF1 (NALCN channel auxiliary factor 1)
- AFF4 (ALF transcription elongation factor 4)
- KDM5B (lysine demethylase 5B)
- ARIH1 (ariadne RBR E3 ubiquitin protein ligase 1)
- RARA (retinoic acid receptor alpha)
- PPM1D (protein phosphatase, Mg2+/Mn2+ dependent 1D)
- FHIP1A (FHF complex subunit HOOK interacting protein 1A)
- PFKFB4 (6-phosphofructo-2-kinase/fructose-2,6-biphosphatase 4)
- RPS24 (ribosomal protein S24)
- IER3 (immediate early response 3)
- POTEF (POTE ankyrin domain family member F)
- P4HB (prolyl 4-hydroxylase subunit beta)
- PKM (pyruvate kinase M1/2)
- LGALS3BP (galectin 3 binding protein)
- TIMP2 (TIMP metallopeptidase inhibitor 2)
- RPS6 (ribosomal protein S6)
- PHLDA1 (pleckstrin homology like domain family A member 1)
- BMPR2 (bone morphogenetic protein receptor type 2)
- RYBP (RING1 and YY1 binding protein)
- LRRFIP1 (LRR binding FLII interacting protein 1)
- CALR (calreticulin)
- FBXO11 (F-box protein 11)
- ZNF148 (zinc finger protein 148)
- TOB1 (transducer of ERBB2, 1)
- SCD (stearoyl-CoA desaturase)
- FOXO3 (forkhead box O3)
- RPL19 (ribosomal protein L19)
- PRKAR1A (protein kinase cAMP-dependent type I regulatory subunit alpha)
- ARF1 (ARF GTPase 1)
- IGFBP3 (insulin like growth factor binding protein 3)
- HIP1 (huntingtin interacting protein 1)
- SOX9 (SRY-box transcription factor 9)
- ZNF292 (zinc finger protein 292)
- HSPD1 (heat shock protein family D (Hsp60) member 1)
- TIMP3 (TIMP metallopeptidase inhibitor 3)
- KIAA1217 (KIAA1217)
- CANX (calnexin)
- TAOK1 (TAO kinase 1)
- FNDC3A (fibronectin type III domain containing 3A)
- VEGFA (vascular endothelial growth factor A)
- S100A6 (S100 calcium binding protein A6)
- QKI (QKI, KH domain containing RNA binding)
- SEPTIN7 (septin 7)
- TPM4 (tropomyosin 4)
- RPL38 (ribosomal protein L38)
- PCM1 (pericentriolar material 1)
- FAM162A (family with sequence similarity 162 member A)
- KMT2E (lysine methyltransferase 2E (inactive))
- FTL (ferritin light chain)
- RPL28 (ribosomal protein L28)
- RBM39 (RNA binding motif protein 39)
- AUTS2 (activator of transcription and developmental regulator AUTS2)
- NUP58 (nucleoporin 58)
- SLIT2 (slit guidance ligand 2)
- PCDH10 (protocadherin 10)
- PRKCA (protein kinase C alpha)
- RPS23 (ribosomal protein S23)
- KPNB1 (karyopherin subunit beta 1)
- HNRNPC (heterogeneous nuclear ribonucleoprotein C)
- SOD2 (superoxide dismutase 2)
- HSP90AA1 (heat shock protein 90 alpha family class A member 1)
- LAMA5 (laminin subunit alpha 5)
- KLF7 (KLF transcription factor 7)
- YBX1 (Y-box binding protein 1)
- NFAT5 (nuclear factor of activated T cells 5)
- NPEPPS (aminopeptidase puromycin sensitive)
- PFN1 (profilin 1)
- FTH1 (ferritin heavy chain 1)
- UBE2E2 (ubiquitin conjugating enzyme E2 E2)

Gene set: Fostamatinib (disodium hexahydrate)_CHP-212
Fostamatinib (disodium hexahydrate) perturbation in CHP-212 cell line (Tahoe Therapeutics)
